Gene list: FAM43B
Species: Homo sapiens
Database: Harmonizome dataset CM4AI KOLF21J CRISPRi Gene Perturbation Atlas
Description: family with sequence similarity 43, member B.  (NCBI Entrez Gene Database, 163933)
Set type: gene perturbation
Association: gene-gene perturbation associations by differential expression of gene A following perturbation of gene B
Measurement: gene expression by RNA-seq

Increased expression (225):
TXLNB, PRSS41, SOX18, CASP4, TNFSF15, CYP4A11, CXorf65, SH2D7, ELSPBP1, GJB5, ZEB2, BTC, NANOS3, SLC6A4, MAP3K7CL, TREM2, CDH5, PPP3R2, GPR55, CTRC, SERPINA11, SLC46A2, TKTL1, DSG3, OR1L8,
MS4A15, KCNE1, C8orf74, LGI3, NPIPA8, BRICD5, TMCO5A, ATOH8, PTGER2, OR13C3, ADGB, SLC22A13, FETUB, DNALI1, MSC, GABRA6, ATP1B4, TAL2, TNIP3, OR12D2, TAS2R13, NYAP2, CIMIP2A, ARX, TSPAN8,
VSIG2, TAF1L, ABCA9, KL, MS4A5, HNF1A, PXDC1, ANGPTL8, CCN3, HTD2, LHFPL7, SEPTIN12, ELOA2, MPIG6B, CFAP141, CLXN, CCDC198, VEGFD, TCIM, GDF9, FGFBP1, WNT11, ERVFRD-1, LOC124909439, ACTL10,
FRMD7, ZNF99, GJA9, SIX2, FAM90A26, CLIP4, OR8D4, FCER2, UTS2, RGS21, CLDN22, MYOC, SEMA3G, LYLDT1, APOBEC4, APOBEC1, CACNA1S, RASL10A, PHOSPHO1, C11orf16, C16orf78, HTR1E, WNT7B, P2RX3, PLA1A,
ABCB8, ITGB7, PKDREJ, CYSLTR1, RPA4, ENDOU, IL17REL, ITGBL1, LRRC46, CTAGE15, ADORA3, QNG1, ZC3H12D, OR7D2, AMN, LY6G6D, IGIP, SERPINB5, SERPINB8, NPY2R, SLC18A1, GOLGA8O, GOLGA8T, TPSAB1, PLCD4,
SMIM17, SCNN1B, DEFA5, VAV1, OR14J1, OTOP2, DAW1, SLC38A8, GLRB, NUTM2D, GCM2, IL22RA1, FGF6, DEFB134, POU4F1, SPAG6, GLT6D1, PFKFB1, KCNJ15, WFDC10A, OR6B1, PPEF2, NUTM2B, OPN1SW, TAS2R43,
PCDHGA11, ATP1A4, GRIN2B, FZD1, CCDC166, OR14A2, GAD1, GJD3, UFSP1, KIF13A, LHFPL6, TINCR, ZNF347, MOXD1, TRMO, SACK1G, ELMOD2, SLC25A23, ZNF391, OXR1, NUP133, BLTP3A, MNT, OMA1, RPS12,
IAPP, LRFN3, RMI1, PRKAB2, DPP10, RFC2, STK11IP, KIF18A, MKI67, NDUFS4, KDM2B, SRCIN1, CLEC6A, ZC2HC1B, ADAMTSL4, SNX31, SPMIP9, FBLN7, LRATD1, SNX9, REXO4, ASB12, IDO2, DNAJB13, ACADVL,
LLGL2, RNF207, HECA, TSR1, PTBP3, EYA2, CALHM6, ELP5, SKA1, SPINK5, ZKSCAN2, MYH9, ZCCHC9, ABCC3, EIF2B1, NRK, CRYZ, UBAP1L, POC1A, AMZ1, CEP43, GPS1, CDK16, LYSMD4, TAPT1

Decreased expression (101):
GUCY2D DGAT2L6 SPINK6 SLC46A3 GPRC5A SPDYE2B PPP1R3D C17orf100 GRAPL LVRN RASSF10 AKR1C1 OPRL1 DLX4 HIBADH PTK6 GFAP TMC3 PAX5 PRAP1 SLITRK1 TUBA4B TIGD3 MASP2 CEBPA
CYP2C8 MSMP TBX22 BRIX1 MEP1B MAPK11 TMPRSS11A SYTL4 RAB24 FN3KRP ACAP3 STAC2 HGF PPP1R2 HPCAL4 ANKRD54 ZNF41 PIK3R2 CDC42BPB ABCD3 BTBD3 C12orf57 RNASE1 IRF7 PROKR1
RP1L1 CHRNB4 FSCN3 PLAC8L1 PDZD2 LRRC40 CDC42EP1 PPP1R35 OCLN BTBD1 STAG1 DNAAF2 TOMM20 ZNF416 C22orf15 SAP18 NIP7 SMIM7 PHACTR2 FGGY FCHO1 HTR1D PIKFYVE PPP1R42 RETREG2
PACSIN2 OGG1 SYCE2 TENM2 APOBEC2 PHETA2 CXCL3 DPAGT1 PMM1 ELMO1 QPCTL ATG4B SLC10A7 PHF12 TLL1 CMKLR1 NBPF10 SLC35B2 HS6ST1 MXRA7 CWC25 MRTFA TRHDE CDC26 UQCC6
DDX6
